MED13
Homo sapiens, Harmonizome dataset LINCS L1000 CMAP CRISPR Knockout Consensus Signatures

mediator complex subunit 13. This gene encodes a component of the mediator complex (also known as TRAP, SMCC, DRIP, or ARC), a transcriptional coactivator complex thought to be required for the expression of almost all genes. The mediator complex is recruited by transcriptional activators or nuclear receptors to induce gene expression, possibly by interacting with RNA polymerase II and promoting the formation of a transcriptional pre-initiation complex. The product of this gene is proposed to form a sub-complex with MED12, cyclin C, and CDK8 that can negatively regulate transactivation by mediator. [provided by RefSeq, Jul 2008] (NCBI Entrez Gene Database, 9969)

Link: https://ncbi.nlm.nih.gov/gene/9969
Set type: gene perturbation
Association: gene-gene associations by differential expression of gene A following perturbation of gene B
Measurement: gene expression by L1000 assay

Increased expression (250):
CD40, CXCL13, CXCL9, ZDHHC6, ADIRF, VCAM1, ANPEP, PLPP3, TIMM22, KRT19, KRT14, PCOLCE2, KRT13, CHST15, TM4SF1, PRKCA, SPRED2, HTRA1, PPP1R3C, PAPSS2, DKK1, POU2AF1, PEG10, DPYSL2, COL6A1,
ZBTB18, PALLD, EFHD1, SMC1A, DPYD, COL6A3, CDKN1B, CXCL10, MMP9, ADGRL4, SGCE, KRT15, ADAMDEC1, BMP4, S100A2, ARNT2, ID1, VEGFA, ICAM2, LYZ, SLC14A1, ZNF395, COL6A2, MSMO1, TSPAN4,
CLIC2, AKAP8, SCD, PDGFC, TRIM29, KRT5, TGM2, SRGN, FDPS, TAF5, SLC5A6, ANGPTL2, AKT3, ARG2, CTSZ, RAB13, PLCB1, FXYD6, ASAP2, KRT7, RGCC, PDE2A, CTNNAL1, TBC1D1, GNAS,
ASS1, IDH2, PNP, ACAT2, CD52, CYP1B1, CX3CL1, TNS3, CD9, TMEM158, STON1, SELE, HMGB2, JAG1, H1-2, PDE8B, SOX9, CD38, SLC7A1, TCEAL2, PDE10A, ZNF423, AOC1, SPINT2, LHFPL2,
STK26, PTGS2, IGFBP4, CHN1, ZIC1, CD200, MOK, XPO7, IGFBP5, FSD1, SNAI2, SPRY2, DNASE1L3, FTH1, TSPAN7, REG1B, IDO1, PSMB9, PTGER4, CCL19, TUBB6, NGRN, RGS5, SERTAD2, MMP12,
S100P, CXCL11, PFKP, MARCHF8, SCN3A, PTK2B, OLFM4, C1QB, PLVAP, HNMT, BAMBI, FHL1, TEX30, SCRG1, TFRC, PLA2G4A, SYNM, TAX1BP3, AGO2, PITX1, DEPP1, PDLIM4, PLAU, VIM, TRIB2,
G0S2, GNA11, CLGN, TGFB1I1, CTNND1, JADE3, WASF1, MCMBP, MTMR4, SMIM7, GARS1, SPRR3, IGFBP1, NES, DUSP2, GLUD1, ERLIN1, XYLT1, FADS1, GPX3, KMO, FLT1, TES, CSRP2, DNAAF5,
REG1A, SLC16A5, GET1, IDI1, NFATC1, CRABP2, FGFR2, GRK5, KPNA2, GSDME, XCL1, CCNB1, DLEU1, GSTM3, PITPNC1, TENT4A, TMEM176B, AGPAT5, PSCA, EXT1, PSMD4, HAPLN1, WDR7, GBP2, SLCO4A1,
SHOX2, ENG, SLC38A1, PCDH17, PITX3, SNRPG, CCL4, NR2F1, CSTA, PDGFRA, GALNT1, CLIP3, SQLE, GADD45A, MATN2, MXI1, GTPBP1, ADAMTS5, SDC1, ZBED8, PLEKHF2, PNMA1, DIPK1A, MTMR2, AREG,
ANXA10, ZCCHC14, PFN2, TIE1, STC1, NT5E, CDC7, CLEC3B, TFAP2A, CTBP2, SLC24A3, CDC27, DZIP1, PLAT, ARMCX1, DEK, KCNMA1, CYP27B1, LMNA, PPP1R16B, ACP5, TSPO, HIRA, FAM114A1, CDCP1

Decreased expression (250):
RPS4Y1, SYNGR3, DNAJA3, SCD5, STXBP2, KDM5D, TCIM, ARID4A, OPHN1, TCN1, TFF3, PAK1, SFTPB, HAL, SCNN1A, IFITM1, IKBKE, PGGHG, GPR37, PLEKHB1, SNAP25, SPON1, SFTPA2, SPON2, LORICRIN,
POLDIP2, AGTR1, KRT1, FGF13, CST3, NFATC3, RRAGA, TNFSF10, APOD, CD36, TRPM4, MAP7, NPEPL1, KRT2, ARL5A, NRIP3, EIF1AY, IFI6, RETREG1, ZMAT3, OXA1L, CDS1, CNTN1, PON2, LCE2B,
CACNA2D2, TRIM22, AMACR, HP, DSC1, DDX11, C1QTNF3, F2RL1, SELENOP, MSX1, CASP10, ARG1, EIF3M, ESRP1, SCGB1A1, PCSK1, SLC34A2, MBOAT7, PTPRN2, WFDC2, NKX2-1, NPIPB3, COL4A5, CFI, EGR3,
PGC, CYP2B6, CX3CR1, CACNA1D, PCMTD2, ALDH1A1, ITK, CD164, DSG1, GYPC, AGR2, ELF3, IL32, SLC15A2, HOXB6, SHC1, IMPA2, LBH, ATP12A, CLEC2B, POF1B, ADAM28, SYBU, HOPX, CPB1,
C4BPA, TESC, DCLK1, CCNA1, HMOX2, DMTF1, ASRGL1, MRPS33, SFRP4, LRRN3, PLA1A, ABCA8, ITGA6, ZDHHC11, LIF, CDSN, UQCRH, CADM1, FBLN5, SCGB1D2, STXBP6, SERPINB3, ITPR3, NRN1, ECI2,
AP1G2, CXCL8, RUFY3, FCN1, FLRT3, DNAJC10, QDPR, HBB, SLC44A4, CAPN3, SLC4A4, LSM5, SCAMP1, FBXO2, ZBTB20, CANX, SNHG14, SERPINA3, ANOS1, TNFSF4, TAC1, P2RX4, SELL, STX16, CASP8,
HTATIP2, NAMPT, HSPB8, NIBAN1, BTG2, SNHG32, RRAS2, TCTN2, TGFBR3, COBL, ADGRE1, RET, VCAN, OAS1, EPHB2, GUSBP3, GSTA4, RPL36, TNNC1, MOAP1, ATP2B4, AHCYL2, VGF, SKAP1, RHOB,
GTF2H2B, LMO3, KRT10, TXNIP, IER2, ARL6IP5, MT1E, F13A1, ETNPPL, CLNS1A, MCOLN1, DCPH1, PRKCSH, FGFR1, MVP, TRA2A, RORA, RBMS1, PSORS1C2, S100A11, DPH5, NSG1, CARHSP1, CASP2, GDE1,
TMEM63A, RRS1, SPATS2L, GAB2, LRIG1, CCL2, EGR1, WSB1, RMND1, MSRB2, SERPINB4, UBAP2, AMMECR1, SRPX2, CCNG1, AK4, CALCA, REC8, USP32P2, S100A12, BCL11B, CYP1A2, HOMER2, MOXD1, TSPAN1,
RNASET2, DGLUCY, DHDDS, MLPH, DDR2, GNAI1, DEFB4A, EXPH5, PAQR6, TPD52L1, CHP1, COX5A, CXADR, DUSP1, ABCA12, PDZK1IP1, UPK1B, MFSD6, FOLR1, NOTCH2NLA, CA6, TENT5A, NCALD, PTCH1, YWHAE
